Organism: Rattus norvegicus
Source: Enrichr library Aging Perturbations from GEO
Set type: genes differentially expressed between older and younger samples
Resource: http://www.ncbi.nlm.nih.gov/geo/

Up-regulated or higher (401):
Cd36l1, G6pd, Lpl, Oaz1, Rplp2, Rps9, Jph2, Me1, Anapc4, Crip2, Sik2, Rps4x, Pam, Sdcbp, Rpl26, Rpl10, RT1-T24-4, Rpl9, Cyc1, Mvp, Cox7a2, Rps3, Svil, Ndufa6, Rpl39,
Gstm5, Dnpep, Ucp1, Fuca1, App, Rps2, Asb2, H3f3b, Rpl13a, Ptp4a1, Cox8a, Ccn1, Ptp4a2, Ephx1, Pitpna, Rbbp7, Slc12a7, Clu, Psma6, Ndufs6, Ptgs2, Tmem59, Mrps6, RT1-CE12, Rps24l7,
Itm2b, Mpc1, Eif4a2, Postn, Naca, Kiaa0040, Prnp, Chn2, Pmepa1, Ndufb6, Tma7, Rpl15, Acsl5, Timm23, Hspd1, Rab6a, Ndufs7, Glod4, Rps27a, Atp5f1e, Gng5, Rps18, Adrb3, Psme1, Hsp90ab1,
Rps7, S100a4, HNRNPA3-PS1, Ddx3x, Acaa2, Mfge8, Sult1a1, Tjp1, Mtch2, Alb, Rpl23a-ps20, Pck1, LOC361942, Prdx1, S100b, Rpl35, Ndufb5, C1r, Rpl14, Ldhb, Cox4i1, H1f0, Ppib, Gpx4, Ubxn1,
Atp5pf, Nras, Impa2, Klf6, Nedd4, Bgn, Grpel1, Ndufa5, Cat, Slc16a1, Tpt1, Psmb5, Vezf1, Atp1a2, Zfand6, Tnfrsf11b, Tuba1c, Atp5f1a, Selenop, Timm17a, Gmpr, Polr2f, Btg1, Rbp4, Prkar2b,
Cited2, Cidea, Gsta1, Cd81, Cox7b, B2m, Rpl6, Tuba1b, Ndufab1, Gapdh, Rabac1, Grifin, Cfd, Atp5po, Cd63, Myl12a, Rpl21, Akr7a2, Egr1, Abhd14b, Rack1, Cyp2e1, Mrpl23, Rpl27a, Spp1,
Pla2g4a, Etfdh, Ndufs5, Ndufb9, LOC100361259, Fabp5, Foxn3, Cnn1, Hnrnpa2b1, Zfp106, Hmgcs1, Ubb, Nfib, Dtd1, Dlat, Cox5a, LOC100364212, mt-Co1, Hibadh, Canx, LOC257642, Hsph1, Rpl12l2, Rpl37, Rpl32l3,
Pgk1, Hspe1, Sncg, Rps26, Ubc, Csrp1, Gns, Rab10, Psmb2, Rps17, Cd151, Cdo1, Slc25a1, Uqcrfs1, Uba52, Spint2, Gabarap, Rpl12, Rpl36, Churc1, Cpe, Acadl, Ahnak, Pomp, Aldh7a1,
Hsd17b4, Rpl4, Cox6a1, Ndufb3, Rheb, Fzd2, Acta1, Fabp4, Rpsa, Rpl36al1, Decr1, Slc25a5, Ftl1, Jun, Actg1, Rpl8l1, Rps5, Rpl5, Ech1, Sdha, Nr4a1, Hnrnpf, Btg2, Pcna, Rps3a,
Fkbp2, Dbi, Ddrgk1, Ndufc1, Id2, Rps11, Slc25a17, Hsp90aa1, Rpl28, Ltbp1, Rps6, Kcnj8, Ndufb10, Rps21, Csad, Crtap, Cbx1, Vps29, Ywhag, Rpl31, Schip1, Coxfa4, Rpl22, Nexn, Sod1,
Kank2, Ndrg2, Mecr, Rrad, St13, Cltc, Rpl11, Cnbp, Txnip, Ndufv3, Atp1b3, Gstp1, Mycbp2, Gys2, Rps15a, Rps12, Rbm39, Qdpr, Etfa, Traf3ip2, Rps25, RT1-Cl, Ndufv2, mt-Nd5, Cyp4b1,
Pygb, Arf1, Rps19, Fmo1, Ndufa3, Rps23, Rpl23, Thrsp, Cox7a2l, Ppp2r5a, Aldoa, Ifitm3, Rpl27, Sod2, Zfp36l1, Rpl7a, Cycs, Pex6, Ndufa9, Ndufb8, Cox5b, Atp5pd, Fn1, Rps10, Tmem79,
Srebf1, Eef1a1, Rpl17-ps1, Eif4g2, Ppp2ca, Cnn3, Ca3, Uqcrc2, Rpl30, Pdlim3, Arfgap2, Myl12b, Cryab, Cald1, LOC687048, Dad1, Mgst1, Ndufs4, Tmsb4x, Nupr1, Rpl8, Lmna, Aifm1, Atp5f1c, Hnrnpk,
Rpl17, Acly, Cyb5a, Gpx1, Odc1, Plin2, Cox8b, Insig1, Cd36, Cdc42, Rps27l, Auh, Itga1, Psma3, Mrfap1, Rpl18, Nckap1, Lamp2, Ndufa8, Tpm1, Adarb1, Suclg1, Mdh2, Rps14, Ybx1,
Atp6v1f, Pgam1, Pawr, Rap1b, Vim, Pja2, Tuba1a, Acat1, Anxa1, Atp5pb, Eef1g, Lgals1, Anxa5, LOC100361879, Cox6b1, Hip1, Mdfic, Tmsb10, Acsl1, Mgll, Phb2, Pgm5, Ndufb2, Cav1, Aldh2,
Cyb5r3, Tpi1, Chkb, Ppia, mt-Cytb, Tom1l2, Fbln5, Enpp2, Fmod, Acadm, Rps8, Mdh1, LOC499355, Gpd1, Rbpms, Pparg, LOC100362049, Rps29, Rabggtb, Psmc1, Ctsd, Hspb1, Aqp1, Ndufb4, Eci1,
mt-Co2

Down-regulated or lower (198):
Acadvl, Acta2, Actb, Actg2, Adgrl1, Adgrl2, Alas2, Aldh6a1, Alox15, Alpl, Anxa6, Araf, Arf4, Aspg, Atp1b1, Atp2a2, Atp5f1b, Atp6v0c, Bsg, Bud31, C1qb, C5ar1, Calr, Calu, Capn1,
Capns1, Casq2, Ccnd2, Cebpb, Col15a1, Col1a1, Col1a2, Col3a1, Col4a5, Col5a1, Col5a2, Copz1, Coro7, Mcpt1, Cpt2, Cpz, Crispld2, Cs, Csrp2, Cst3, Ctsl, Ctss, Dab2, Dcn, Ddt,
Ddx39a, Dnaja1, Dnajb5, Dynll1, Dynlrb1, Eef2, Eef2k, Eif3b, Eif4e2, Eln, Entpd2, Erp29, Errfi1, Fabp3, Fabp6, Fasn, Fau, Fcgrt, Fgfr1, Fkbp11, Flot1, Frmd6, Fstl1, Fxyd1, G0s2,
Gnai2, Gnas, Gnb2, Gpc1, Gpx3, Grn, HBA1, Hbb-b1, Hdlbp, Hikeshi, Hnrnpab, Hr, Hras, Hspa1a, Hspa1b, Hspa8, Idh2, Igfbp6, Jup, Kctd13, Klf9, Lamb2, Lamc1, Lgals3,
Lif, Hbbl1, LOC100363434, Hba-a3, Mup4l1, Fcgr2al1, Scd3, LOC683399, LOC683761, Lox, Loxl1, Lum, Lyz2, Map1lc3a, Maz, Med25, Mgp, Mmp14, Mmp2, Mogs, Morf4l2, Mrpl11, mt-Atp6, mt-Co3, mt-Nd1,
mt-Nd2, mt-Nd4, Myadm, Myl6, Myl6b, Myl9, Mylk2, Nat2, Natd1, Ndufc2, Ninj1, Npy, Nucb1, Nxf1, OLR1696, P4hb, Pabpc4, Paics, Pcolce, Pdha1, Pdk4, Per2, Pf4, Pfkl, Pfn1,
Phldb1, Pip4p1, Pitx3, Pmp22, Prkar1b, Pros1, Psap, Psma4, Psmb4, Psmc3, Ptgis, Ptms, Ptov1, Pttg1ip, Rab11fip5, RGD1562409, Rhoa, Rhob, Rhoc, Rpl10a, Rpl19, Rplp0, Rps16, Scamp2, Scd,
Scgb1c1, Sdc4, Sec61b, Sh2b2, Sh3gl1, Slc19a1, Slc25a3, Smarcd2, Snd1, Sparc, Speg, Spock2, Stk10, Tagln, Tcn2, Tmed2, Tpm2, Tspo, Txnrd1, Ube2j2, Ucp2, Uqcr11, Ybx3, Ywhah

Gene set: Rat thoracicaorta 3 months vs 6 months GDS3077 aging:119
Study: GDS3077
